Set: CPC006 SKM1 6H-BRD-K71726959-122.55
Species: Homo sapiens
Database: Enrichr library LINCS L1000 Chem Pert
Set type: genes differentially expressed after treatment with a drug or compound
Resource: https://clue.io/

Up-regulated or higher (136):
- ABCA5 (ATP binding cassette subfamily A member 5)
- ABCF2 (ATP binding cassette subfamily F member 2)
- ABI2 (abl interactor 2)
- ADAM28 (ADAM metallopeptidase domain 28)
- ADARB1 (adenosine deaminase RNA specific B1)
- ADH5 (alcohol dehydrogenase 5 (class III), chi polypeptide)
- ALG8 (ALG8 alpha-1,3-glucosyltransferase)
- ANAPC5 (anaphase promoting complex subunit 5)
- ARHGAP19 (Rho GTPase activating protein 19)
- ARHGAP33 (Rho GTPase activating protein 33)
- ARID4B (AT-rich interaction domain 4B)
- ATP2B1 (ATPase plasma membrane Ca2+ transporting 1)
- ATP6V0A1 (ATPase H+ transporting V0 subunit a1)
- ATXN1 (ataxin 1)
- BCKDHB (branched chain keto acid dehydrogenase E1 subunit beta)
- BCL7C (BAF chromatin remodeling complex subunit BCL7C)
- BIN3-IT1 (BIN3 intronic transcript 1)
- BNIP3L (BCL2 interacting protein 3 like)
- BRD3OS (BRD3 opposite strand)
- CASKIN2 (CASK interacting protein 2)
- CCND2 (cyclin D2)
- CDC14A (cell division cycle 14A)
- CDH3 (cadherin 3)
- CDK16 (cyclin dependent kinase 16)
- CDK2AP1 (cyclin dependent kinase 2 associated protein 1)
- CEP104 (centrosomal protein 104)
- CHAC1 (ChaC glutathione specific gamma-glutamylcyclotransferase 1)
- CNPY3 (canopy FGF signaling regulator 3)
- CTBP2 (C-terminal binding protein 2)
- DBI (diazepam binding inhibitor, acyl-CoA binding protein)
- DDX31 (DEAD-box helicase 31)
- DNAJB2 (DnaJ heat shock protein family (Hsp40) member B2)
- DNAJC6 (DnaJ heat shock protein family (Hsp40) member C6)
- DNMT1 (DNA methyltransferase 1)
- EI24 (EI24 autophagy associated transmembrane protein)
- EMILIN1 (elastin microfibril interfacer 1)
- EPS8 (EGFR pathway substrate 8, signaling adaptor)
- FBXO7 (F-box protein 7)
- FSD1 (fibronectin type III and SPRY domain containing 1)
- FTSJ1 (FtsJ RNA 2'-O-methyltransferase 1)
- HACL2 (2-hydroxyacyl-CoA lyase 2)
- HBB (hemoglobin subunit beta)
- HFE (homeostatic iron regulator)
- HHLA1 (HHLA1 neighbor of OC90)
- HNRNPA3 (heterogeneous nuclear ribonucleoprotein A3)
- HTT (huntingtin)
- HUNK (hormonally up-regulated Neu-associated kinase)
- HUS1 (HUS1 checkpoint clamp component)
- IDUA (alpha-L-iduronidase)
- IFT122 (intraflagellar transport 122)
- IFT81 (intraflagellar transport 81)
- IGFALS (insulin like growth factor binding protein acid labile subunit)
- IGFBP1 (insulin like growth factor binding protein 1)
- IGFBP6 (insulin like growth factor binding protein 6)
- IGHM (immunoglobulin heavy constant mu)
- IL22RA1 (interleukin 22 receptor subunit alpha 1)
- IL27RA (interleukin 27 receptor subunit alpha)
- INTS9 (integrator complex subunit 9)
- IQCH (IQ motif containing H)
- ISYNA1 (inositol-3-phosphate synthase 1)
- ITGB3 (integrin subunit beta 3)
- ITPKC (inositol-trisphosphate 3-kinase C)
- JUN (Jun proto-oncogene, AP-1 transcription factor subunit)
- KCNH6 (potassium voltage-gated channel subfamily H member 6)
- KCNJ16 (potassium inwardly rectifying channel subfamily J member 16)
- KCNK5 (potassium two pore domain channel subfamily K member 5)
- KLHL20 (kelch like family member 20)
- KRT10 (keratin 10)
- LMO4 (LIM domain only 4)
- LOC145678
- LOX (lysyl oxidase)
- LOXL2 (lysyl oxidase like 2)
- LRBA (LPS responsive beige-like anchor protein)
- MAP2K6 (mitogen-activated protein kinase kinase 6)
- MAP7 (microtubule associated protein 7)
- MED12 (mediator complex subunit 12)
- MPZL1 (myelin protein zero like 1)
- NALF2 (NALCN channel auxiliary factor 2)
- NOS2 (nitric oxide synthase 2)
- NOX1 (NADPH oxidase 1)
- NPAS1 (neuronal PAS domain protein 1)
- NPAS2 (neuronal PAS domain protein 2)
- NPBWR2 (neuropeptides B and W receptor 2)
- NR2E3 (nuclear receptor subfamily 2 group E member 3)
- NR2F6 (nuclear receptor subfamily 2 group F member 6)
- NR4A3 (nuclear receptor subfamily 4 group A member 3)
- NRXN2 (neurexin 2)
- NSUN5 (NOP2/Sun RNA methyltransferase 5)
- NUDT9 (nudix hydrolase 9)
- ODAD2 (outer dynein arm docking complex subunit 2)
- ODR4 (odr-4 GPCR localization factor homolog)
- OGT (O-linked N-acetylglucosamine (GlcNAc) transferase)
- P2RY2 (purinergic receptor P2Y2)
- PATJ (PATJ crumbs cell polarity complex component)
- PCLAF (PCNA clamp associated factor)
- PDE4DIP (phosphodiesterase 4D interacting protein)
- PHC1 (polyhomeotic homolog 1)
- PMP22 (peripheral myelin protein 22)
- PMPCA (peptidase, mitochondrial processing subunit alpha)
- PMS2P5 (PMS1 homolog 2, mismatch repair system component pseudogene 5)
- PNLIPRP2 (pancreatic lipase related protein 2 (gene/pseudogene))
- PNP (purine nucleoside phosphorylase)
- POU4F2 (POU class 4 homeobox 2)
- PPFIBP1 (PPFIB scaffold protein 1)
- PPFIBP2 (PPFIB scaffold protein 2)
- PPIA (peptidylprolyl isomerase A)
- PPP1CA (protein phosphatase 1 catalytic subunit alpha)
- PPP6R1 (protein phosphatase 6 regulatory subunit 1)
- PREPL (prolyl endopeptidase like)
- PRNP (prion protein (Kanno blood group))
- PRR14 (proline rich 14)
- PTGDR (prostaglandin D2 receptor)
- PTPRB (protein tyrosine phosphatase receptor type B)
- PTPRJ (protein tyrosine phosphatase receptor type J)
- PVR (PVR cell adhesion molecule)
- PYY (peptide YY)
- RENBP (renin binding protein)
- RTN3 (reticulon 3)
- SFRP1 (secreted frizzled related protein 1)
- SKP1 (S-phase kinase associated protein 1)
- SOX4 (SRY-box transcription factor 4)
- ST3GAL6 (ST3 beta-galactoside alpha-2,3-sialyltransferase 6)
- ST8SIA3 (ST8 alpha-N-acetyl-neuraminide alpha-2,8-sialyltransferase 3)
- STX16 (syntaxin 16)
- TAF6 (TATA-box binding protein associated factor 6)
- TALDO1 (transaldolase 1)
- TANC2 (tetratricopeptide repeat, ankyrin repeat and coiled-coil containing 2)
- TBC1D1 (TBC1 domain family member 1)
- TBX2 (T-box transcription factor 2)
- TCF12 (transcription factor 12)
- UBAP2L (ubiquitin associated protein 2 like)
- ULK2 (unc-51 like autophagy activating kinase 2)
- WASHC3 (WASH complex subunit 3)
- XK (X-linked Kx blood group antigen, Kell and VPS13A binding protein)
- ZFAND5 (zinc finger AN1-type containing 5)
- ZKSCAN4 (zinc finger with KRAB and SCAN domains 4)

Down-regulated or lower (92):
ABCB9, ACSBG1, ACTB, ADAM20, ADAMTS9, ADI1, AGL, AKR1C1, ALDH1B1, APOBEC3F, ARTN, ASF1B, ASIC2, ASPN, ATP2B2, ATP2C1, ATP5MJ, ATXN3L, BACE2, BAHD1, BCAP29, BCL2, BECN1, BTG4, CACNB2,
CCDC59, CCNF, CD164, CD24, CD68, CDC42, CENPS, CHAT, CLDN7, CLINT1, CLN8, CMKLR1, COASY, CTTN, CYLD, CYP3A43, DCUN1D4, DDX18, DLGAP1, DNAJB4, DNPH1, EPB41L2, EPHA3, ETF1, FERMT2,
FLAD1, FN1, FOXF1, FUT3, FXR2, GABRA4, GABRR2, GAR1, GATA3, GHRHR, GPAA1, GZMB, H3-3B, HADHB, HPRT1, ICAM3, IL9R, IMPG2, LFNG, MELK, MRPL12, MTERF3, NIPSNAP1, NOL7, NQO2,
NRAS, OPLAH, PAIP1, PGRMC1, PIK3C3, PRDM11, QTGAL, RAB11B, RALA, SEC61A2, SLC35F6, SNTB2, ST6GAL1, STAMBP, TIAM1, TSPAN3, YWHAE
